Gene set: UBB_KO_GDS3906_496_mouse_Testis - 28 Days
Species: Mus musculus (genes given as human orthologs)
Database: Harmonizome dataset GEO Signatures of Differentially Expressed Genes for Gene Perturbations
Study: GDS3906
Link: http://www.ncbi.nlm.nih.gov/geo/query/acc.cgi?acc=GDS3906
Set type: gene perturbation
Association: gene-gene associations by differential expression of gene A following perturbation of gene B
Measurement: gene expression by microarray

Increased expression (129):
AVIL CALCR LMO2 MAP2K2 DIDO1 SLC6A18 PON3 MOSPD3 LRP2 OXNAD1 SEMA6B CRACDL H2BC7 RSPH3 BNC2 SASH3 ACY3 KRTAP4-8 ATF7IP PHACTR1 FGG RPLP0 MCM7 USP45 ABCF3
DDX5 VSIG4 CD14 MSRA MARCHF2 SYTL3 BOD1L1 UBE2Q1 SH3BP1 CYTH4 ADSS2 LARP6 RASA1 LRRN2 SETD7 HTRA4 CCT2 KRT32 PCDH12 USE1 SLC25A26 GOLGA5 KIF12 GSS TRIM23
RAD9A FAM110C SC5D CNPY1 KCNJ2 COQ6 SYN3 SLC25A11 MYOT KLRG2 SPTSSB ADGRV1 NSUN4 ARL14EP CDC14A PLCB2 CTBP2 DPY19L1 PRKCE KGD4 KCNC4 LRFN1 BOLA3 NPC1L1 TRABD
TMX4 MRGPRE PGR FBXL15 PTGER3 POLH LRRC20 ENSA FBXW7 GEMIN6 UBE4A GOSR2 KBTBD8 SGCB HSPH1 RBM43 GINS1 EMC2 RPS7 UBE2W ADHFE1 RIMBP2 SLC28A3 R3HDM1 RXFP1
ZFTRAF1 IL7R CHADL TMED1 NOVA2 LRCH3 BST1 NSMCE2 EIF4EBP2 CEND1 PRPF4 PRUNE1 ADPGK ABHD12 IFFO1 SELENOO PGRMC2 PRSS23 QPCTL TH PRKAG1 MINDY1 ADCY8 CAPN13 CLMP
SGIP1 CAND1 NDUFA10 MYH8

Decreased expression (324):
YAP1, ATP5F1D, ARC, FTMT, PPIA, SUN5, SPATA25, ACTRT2, MROH2B, TEX35, NFU1, DYNLT5, HYCC1, RHOF, LVRN, GTSF1L, CABYR, WDR5B, DNAJC5B, ERICH6, SPATC1L, SLC37A2, NHEJ1, ZNF367, RNF148,
SPZ1, IFITM5, FSCN1, PER1, KIF2B, TEKT2, SPATA18, HOMEZ, TEX36, RABL2A, UBE2D4, CFAP299, CMTM2, SFTPD, SLC16A7, INPP1, KLK12, TRIM69, CFAP70, TMEM17, CCT8L2, SCP2D1, TMEM210, XAB2, NOL12,
CREB3L4, TRIML1, LYRM7, SERP1, RSPH6A, SPATC1, MARCHF10, LOC285423, GARIN4, MBD3L1, PRSS54, FHL5, ANKRD13A, PRM3, LRRC69, ATP1A4, TSSK1B, PRPS1L1, DUSP13B, TLX1, EFCAB6, CDRT4, GAD1, ODAD2, CEP295NL,
CCER1, ACRV1, TMEM222, FAM229A, TP53TG5, TSSK6, SPMIP10, METTL17, PCED1B, ROPN1, HNRNPH3, INPP5J, TTC29, CABS1, ZNF605, TAFA3, TSGA13, UBQLN3, SPMIP9, TMEM225, HPGD, POM121L2, RNF151, PDILT, IRGC,
ANAPC10, LMX1A, RBBP8, EFHB, LOC101928761, DOP1B, GPR179, SPMIP8, GSG1, CAMSAP2, SLC22A14, SUPT5H, METAP2, DCAF1, SPNS2, GLIPR1L1, ZDHHC19, CCNA1, PLAC8L1, EQTN, PPP3R2, FNDC7, IZUMO1, ARMC12, TTC23L,
CIMAP1A, HSPB9, UBQLNL, UBE2F, ZNF3, LDHD, GK, PAGR1, PDZD9, THBS3, DBF4, USP50, ZYG11A, GALNTL5, PLCZ1, LOC100505841, ASB15, TAF6L, SAXO1, TEKT3, PRSS21, ADAM32, HMGB4, KLHL10, ZNRF4,
CIMIP4, ZNF474, NUP88, TXNDC8, ZBBX, AKAP3, CCDC175, FAM50B, PDE6B, NYX, PTGES3, CCDC70, ENPP3, FAM47A, SMCO2, SYNGR3, EFCAB12, SLC6A2, LOC102723545, PRSS46P, IQCF1, LKAAEAR1, LAT2, TMTC1, SPATA19,
FAM3D, SAXO4, ZSWIM2, ADAMTSL2, LTN1, LOXL1, LRRC63, WHRN, PMFBP1, TXNDC2, AKAP4, DPY19L2, DNAJB9, TEKT4, HSPA1L, SAPCD2, CIB4, SSPOP, IFT52, CAPZA3, P2RY12, FHIP2A, ASB17, FAM20A, OTOP3,
TMED6, STAT4, DNAJB7, AQP3, QRICH2, UTF1, SLC39A6, LOC100505478, SPMAP2, ADAM20, PLEKHG4, TMEM247, FAM20B, ALLC, ANKRD61, LYZL6, NKPD1, HNF1B, TMCO2, KCTD2, GPR15, PLPPR1, SLC22A16, MORN3, KCNE3,
ACTL7A, NDUFAF5, NT5C1B, VWA3B, MARCHF11, CPA5, DLL1, OTOP1, PRSS37, CAMLG, IQCF5, BCL2L14, NLRP14, PROKR2, DYDC1, TMEM132E, LRRC18, CBY2, PSMC2, CELF2, ACTRT1, SLAMF9, APOBEC4, CATSPERQ, TECTA,
LRRC72, CCDC63, TRIM16, PEBP4, TEX22, LRP2BP, DNALI1, BEST1, SMARCC2, GET3, SLC5A2, ALG11, PGK2, TBC1D5, CCDC116, PSMB5, ODF1, SLF1, LIN37, PDZK1, IRF8, SPEM1, SMIM23, LYZL1, SACK1E,
TMEM89, SPACA7, DDI1, TEKT5, ITGAE, ATOH8, PLAAT5, ADAM21, TRIM42, CHRNE, IZUMO3, FBXW10, EFCAB9, AQP9, UGGT1, SLC45A1, CLVS2, ANKRD55, GARIN2, RNF133, ZNRF2, TADA2B, PPP1R42, SPAM1, BAG4,
PFN3, FBXO33, CATSPERZ, MESP1, SPATA21, METTL24, TEX38, ANKRD7, TBC1D21, GALNTL6, CAPNS2, PDE7A, CHID1, MAPK12, TEKTL1, PTX3, LYZL4, SPACA4, FANCD2OS, ADAM18, ARRDC5, TSSK2, NUDT15, CCDC54
